Organism: Homo sapiens
Source: Harmonizome dataset CM4AI KOLF21J CRISPRi Gene Perturbation Atlas
Set type: gene perturbation
Association: gene-gene perturbation associations by differential expression of gene A following perturbation of gene B
Measurement: gene expression by RNA-seq

Increased expression (323):
SHC3, NXPH4, GFRA1, RALYL, MYRF, RUNDC3B, ECEL1, RASA4B, DUSP15, FREM3, DCDC2, PAX7, ABCF3, DPYS, CHGB, FLI1, SLC16A14, TRIM35, FIGNL1, SCARA5, BAD, KLHL32, TMEM145, COL4A4, ELF3,
PDE6A, MED29, PGBD1, RP1L1, WDR81, SCGN, TRIP4, SLC26A7, SLC26A4, ZNF180, CXCL1, IL6R, B3GNT8, MMP23B, CHD5, NMB, LGALS1, DENND6B, MYO1G, SP8, BRPF3, GORASP1, CLVS2, DERL3, NMUR1,
ZNF30, AGFG2, TMEM127, IGFBP6, ADAMTSL3, B3GALT4, TDRD1, NALCN, WDR5B, TMEM74, SH3RF2, KIAA0930, RGPD6, MOGAT3, KCNE3, C14orf39, ZNF354B, RLN1, ZBTB32, ANKRD45, LOC107985101, MELTF, SLC7A10, FZR1, NHLH2,
FDXACB1, MAN1C1, CAPN3, CC2D1B, SATB2, TRPC5, PLN, ZNF226, FMO4, CASZ1, FMO1, MINDY3, RIOX2, ANGPTL8, ANKRD42-DT, RPS21-DT, CRIPTO3, C1orf232, SMIM31, ARMH1, NUDT4B, TAFA1, GARIN2, C1QTNF12, NTMT2,
MINAR2, FHIP2B, BBOF1, ADSS1, SLC2A4, LEAP2, TLR3, KCNAB1, ICE2, S1PR1, GGACT, CXCL17, TMCO6, LYSMD1, CYP2F1, LOC107986837, CRAT, PTGFRN, MLLT6, TMEM229B, ZNF845, PDE1C, SLC45A3, SLC9A9, LMNTD2,
TMPRSS7, ACSL1, ZNF449, SPATA22, LY6K, UGT2B7, GPSM3, CDC42BPG, MMD2, SLC35A2, STPG2, PHLDB3, SPDYE17, ZNF250, MICAL2, ARID5B, TOMM40L, DSC3, FITM2, NEURL1B, RASL12, CUZD1, TMIGD2, FZD4, MAPK15,
NAP1L5, PRKG2, TMEM186, HSPB2, IL18, MT1F, PIK3R5, NAPRT, TMEM86B, SCUBE3, GADD45B, ZNF276, SERPINI2, CCDC28A, LRRC17, BMPER, TIPE1, THAP1, VMAC, SPATA32, RSAD1, AVPI1, MRAS, GHDC, VANGL1,
CREG1, RGS11, RAP1GAP, GET4, DNAJC12, SCN11A, RARA, IRGM, DACT1, CCDC181, PCDHGA5, ALDH1L2, ERMAP, TMBIM1, DRD4, EDNRB, YAF2, EMP1, TFAP2E, DACT2, APBB1, KLF9, PANO1, GALNTL6, FXYD7,
MADCAM1, KAT2A, BTG2, GABRP, KPTN, SLC17A9, SAMSN1, PXK, NRG1, MAP4K2, FXYD2, RBP5, CHST3, BTBD18, SCIN, PVALB, CPEB1, FBRS, GSDMD, LRTM1, DHRS2, HIGD1C, RHOJ, CAMKK1, CHRDL1,
TMEM80, ANGPTL1, NLGN3, ZNF658, CHP2, TMUB1, TESC, SLC22A5, CLMN, USH2A, MMP11, RP2, GAS2L1, SEC31B, WARS2, APLP1, PYY, C2orf81, CLN5, RNF208, MAP1LC3B2, SOX30, SPATA18, CGRRF1, ARFIP2,
ZNF623, WSB2, WASF1, LIMS1, CHLSN, RCN2, DNTTIP2, TSPAN4, EXOSC9, NUBPL, PPP1R12A, GXYLT1, PSMA6, HLA-DPB1, B3GNT7, RAB33A, S100A4, SHISAL2A, APCDD1, POPDC1, KCNJ14, SFTPD, LRFN1, FBXO3, IGSF11,
ALDH5A1, C19orf47, SCYL2, INTS1, C14orf119, AIF1, LCA5L, H2BC10, PDGFB, UBXN6, PRSS16, SPATA6L, SIAE, FRZB, CCDC40, RCN3, JMJD6, CAMK1G, PURB, CSTF3, PMPCA, CTTNBP2NL, NREP, GAL, SON,
LAMC3, SELENOS, CAPN1, ONECUT1, IFFO2, C1QL1, SPSB2, ABCA7, SHISA4, LEFTY2, SLC25A18, KIAA0040, SIGLEC10, PTPN5, ITPRID2, GPR37, RGL2, SLC44A3, EFHD1, PLXND1, SHF, BRD2, TBCK

Decreased expression (214):
TTC5, CA8, NT5C3B, B4GALT3, MISO1, TMEM259, ACOX1, LEFTY1, NPAT, SEH1L, ZNF789, PDLIM7, TADA3, SLC7A6OS, AGPAT2, TCAF1, PCGF2, ZGRF1, RING1, ETFB, STXBP6, ACADM, MANBA, DBNDD2, RANBP10,
ZNF397, UTP15, KCTD9, CACHD1, DENND1B, MED13L, CAVIN3, SLC52A2, CHIC2, ATP6AP1, NCKAP5L, UBL4A, RTCA, GPR143, ADCY3, NGLY1, B4GALT4, MACROD2, MACO1, SHC1, H1-4, SIPA1, SMURF1, SRSF10, GPX8,
PTPN1, TIAM2, MLLT11, PLAA, GUSB, CCNT1, ZFYVE21, SLBP, DHRS7B, RARRES2, ENOPH1, EVI5, IRAK1BP1, SLC31A1, KIF1C, LIFR, ADSS2, POLR1E, UPP1, MED19, WDR77, UBIAD1, FZD6, TRAPPC3, AVL9,
RNF144A, CNNM2, PSMF1, PHYKPL, DPH7, ACTR10, COL4A5, TIRAP, SNAP47, CUL4B, STK40, LRRC2, MEX3C, A2ML1, RAP2A, MLH3, ZBTB48, WDTC1, VAMP4, STRN4, DCXR, MED30, KMT2D, SUPV3L1, VEGFB,
ST7, CCHCR1, CHST7, VGLL3, RGS16, GPT2, NHSL1, GRWD1, ZNF407, NKRF, SPMIP6, ZBTB18, FAXDC2, PTPRN, TMEM250, POMGNT2, CLDN15, PI4KB, ALDOC, LSM14B, MACIR, CYRIA, SPDYE5, CAPN2, CNNM4,
SLC12A8, ZNF460, SOCS3, LAMA3, CDKL1, MOB3A, ZBTB21, CCDC122, THBS2, KCNG1, NBPF15, TYW2, FBXO44, SLC1A4, GBGT1, TRIM66, NAIP, CCDC174, ABHD4, GPER1, USP30, KLHL26, MAFB, ENC1, NR4A1,
ETV3, BMP7, IL6ST, TUFT1, TCFL5, CSAD, ZKSCAN3, TMEM150A, SLC18A2, COBLL1, NKAIN4, KLHL17, RILPL2, SCRIB, GNE, ATF6B, CLMB, NKX1-2, CCL28, LLGL1, KIF24, HAUS7, FAM184B, BCL7B, OSBPL2,
ZNF805, GPR158, BBC3, WIPI1, OLFML2B, GPC5, NAB1, HECA, FBXL6, JDP2, ZBED8L, ZSCAN29, FMN1, CHAMP1, FRRS1, MOAP1, UACA, GARNL3, KHDRBS1, NSMCE2, AFG2A, KIF5A, NCS1, SLF2, VTI1A,
ZSWIM9, HAS3, SLC35D2, CYB561, STARD3, MRPL1, MYO6, ARHGAP21, EDA, CASP3, ERCC3, DNAJC17, GRTP1, CLIC4

Gene list: CCNH
cyclin H. The protein encoded by this gene belongs to the highly conserved cyclin family, whose members are characterized by a dramatic periodicity in protein abundance through the cell cycle. Cyclins function as regulators of CDK kinases. Different cyclins exhibit distinct expression and degradation patterns which contribute to the temporal coordination of each mitotic event. This cyclin forms a complex with CDK7 kinase and ring finger protein MAT1. The kinase complex is able to phosphorylate CDK2 and CDC2 kinases, thus functions as a CDK-activating kinase (CAK). This cyclin and its kinase partner are components of TFIIH, as well as RNA polymerase II protein complexes. They participate in two different transcriptional regulation processes, suggesting an important link between basal transcription control and the cell cycle machinery. A pseudogene of this gene is found on chromosome 4. Alternate splicing results in multiple transcript variants.[provided by RefSeq, Nov 2010] (NCBI Entrez Gene Database, 902)
